# LJP007 HCC515 24H-dinaciclib-0.12

Organism: Homo sapiens
Source: Enrichr library LINCS L1000 Chem Pert
Set type: genes differentially expressed after treatment with a drug or compound
Resource: https://clue.io/

Up-regulated or higher (133):
ABCC6, ACTC1, ADD3, ADGRF5, ADIPOQ, ALAD, AMFR, AOC3, AQP1, ASAH1, ATP2B4, ATP6V1D, ATXN1, BAD, BBLN, C1QTNF3, CADM1, CAPG, CD200, CD3D, CDH1, CHI3L2, CITED2, CKAP4, CKB,
CLEC11A, COL2A1, COL5A2, CPA3, CPD, CXCL9, DACH1, DDHD2, DICER1, DIXDC1, DLK1, DMTF1, DUSP1, EGLN3, EGR1, ENPP2, ERBB4, ESR1, FN1, FOS, FRY, FRZB, FYB1, G0S2, GALNT12,
GATA3, GATAD1, GPX3, HCAR3, HLA-DPA1, HLA-DQA1, HP, HSPB8, ID4, IFI6, IFITM1, IL1R1, ISG15, ITM2A, JUN, KLF9, LEF1, LOC339290, LOX, LPAR2, LRRC41, MAL, MAN2A1, MAPKAPK3, MEG3,
MMP3, MPPED2, NEBL, NGRN, NR4A2, NREP, NTS, OLR1, PBX2, PCP4, PCYOX1, PDZK1, PLVAP, POSTN, PRKCI, PRPF4, PTGS1, PTPRD, RASGRP1, RBM15B, RBP4, RCN2, RETREG1, RHOBTB3, SERINC5,
SERPINA1, SERPING1, SH3BGR, SLC2A3, SLC7A8, SMNDC1, SPINT2, SPRED2, SSBP2, STC1, STXBP1, SULF1, TCF4, TF, THBS4, TIMP3, TMEM47, TMSB15A, TNC, TNNT1, TRA2A, TRBC1, TSPAN7, UGCG, VEGFA,
VSNL1, VWA5A, WDR7, WWC2, XAF1, XYLT1, ZMYM2, ZNF91

Down-regulated or lower (105):
- TCN1 (transcobalamin 1)
- CCNB2 (cyclin B2)
- CD164 (CD164 molecule)
- USP22 (ubiquitin specific peptidase 22)
- EIF4B (eukaryotic translation initiation factor 4B)
- FBL (fibrillarin rRNA 2'-O-methyltransferase)
- KPNA2 (karyopherin subunit alpha 2)
- DDX21 (DExD-box helicase 21)
- KRT5 (keratin 5)
- PDE4B (phosphodiesterase 4B)
- MAFF (MAF bZIP transcription factor F)
- PPA1 (inorganic pyrophosphatase 1)
- SERPINB4 (serpin family B member 4)
- U2AF1 (U2 small nuclear RNA auxiliary factor 1)
- HOXB7 (homeobox B7)
- PMP22 (peripheral myelin protein 22)
- ARFIP2 (ARF interacting protein 2)
- SYNM (synemin)
- KCTD12 (potassium channel tetramerization domain containing 12)
- KRT7 (keratin 7)
- MARCKS (myristoylated alanine rich protein kinase C substrate)
- SAR1A (secretion associated Ras related GTPase 1A)
- TSPAN8 (tetraspanin 8)
- XBP1 (X-box binding protein 1)
- SLC16A3 (solute carrier family 16 member 3)
- SERPINA3 (serpin family A member 3)
- TIMM9 (translocase of inner mitochondrial membrane 9)
- TXLNA (taxilin alpha)
- SAT1 (spermidine/spermine N1-acetyltransferase 1)
- PROM1 (prominin 1)
- PALLD (palladin, cytoskeletal associated protein)
- VPS26A (VPS26 retromer complex component A)
- EFEMP1 (EGF-like fibulin extracellular matrix protein 1)
- MRPL12 (mitochondrial ribosomal protein L12)
- SERBP1 (SERPINE1 mRNA binding protein 1)
- ATP1B1 (ATPase Na+/K+ transporting subunit beta 1)
- TACSTD2 (tumor associated calcium signal transducer 2)
- PNP (purine nucleoside phosphorylase)
- S100A7 (S100 calcium binding protein A7)
- EZH2 (enhancer of zeste 2 polycomb repressive complex 2 subunit)
- RGS2 (regulator of G protein signaling 2)
- DKK1 (dickkopf Wnt signaling pathway inhibitor 1)
- PCNA (proliferating cell nuclear antigen)
- CLTC (clathrin heavy chain)
- LRRC59 (leucine rich repeat containing 59)
- NOP53 (NOP53 ribosome biogenesis factor)
- CLTA (clathrin light chain A)
- KRT15 (keratin 15)
- S100A9 (S100 calcium binding protein A9)
- KRT81 (keratin 81)
- OXA1L (OXA1L mitochondrial inner membrane insertase)
- KIF14 (kinesin family member 14)
- CTBP2 (C-terminal binding protein 2)
- YTHDF1 (YTH N6-methyladenosine RNA binding protein F1)
- KLK5 (kallikrein related peptidase 5)
- RASSF2 (Ras association domain family member 2)
- TP63 (tumor protein p63)
- FHL2 (four and a half LIM domains 2)
- PLS1 (plastin 1)
- MKNK2 (MAPK interacting serine/threonine kinase 2)
- ANXA3 (annexin A3)
- AKR1B10 (aldo-keto reductase family 1 member B10)
- LASP1 (LIM and SH3 protein 1)
- CD44 (CD44 molecule (IN blood group))
- KRT23 (keratin 23)
- ATMIN (ATM interactor)
- RNASE1 (ribonuclease A family member 1, pancreatic)
- CDC20 (cell division cycle 20)
- SLC25A32 (solute carrier family 25 member 32)
- PUF60 (poly(U) binding splicing factor 60)
- PCLAF (PCNA clamp associated factor)
- SERPINB3 (serpin family B member 3)
- SFRP1 (secreted frizzled related protein 1)
- GABRP (gamma-aminobutyric acid type A receptor subunit pi)
- DST (dystonin)
- UAP1 (UDP-N-acetylglucosamine pyrophosphorylase 1)
- VGLL4 (vestigial like family member 4)
- LDLR (low density lipoprotein receptor)
- EEF1D (eukaryotic translation elongation factor 1 delta)
- CAP1 (cyclase associated actin cytoskeleton regulatory protein 1)
- MCL1 (MCL1 apoptosis regulator, BCL2 family member)
- FCGBP (Fc gamma binding protein)
- EEF2 (eukaryotic translation elongation factor 2)
- SFN (stratifin)
- PSMG1 (proteasome assembly chaperone 1)
- SLC38A2 (solute carrier family 38 member 2)
- HSPA8 (heat shock protein family A (Hsp70) member 8)
- GDF15 (growth differentiation factor 15)
- KRT17 (keratin 17)
- KRT6B (keratin 6B)
- NFIB (nuclear factor I B)
- CSNK1D (casein kinase 1 delta)
- RAE1 (ribonucleic acid export 1)
- HLA-DPA1 (major histocompatibility complex, class II, DP alpha 1)
- CD14 (CD14 molecule)
- WDR45B (WD repeat domain 45B)
- IGKC (immunoglobulin kappa constant)
- HSP90AA1 (heat shock protein 90 alpha family class A member 1)
- LGALS4 (galectin 4)
- SPINK1 (serine peptidase inhibitor Kazal type 1)
- TXNRD1 (thioredoxin reductase 1)
- EPHA3 (EPH receptor A3)
- SQSTM1 (sequestosome 1)
- HEATR1 (HEAT repeat containing 1)
- KYNU (kynureninase)
